Organism: Homo sapiens
Source: Harmonizome dataset LINCS L1000 CMAP Chemical Perturbation Consensus Signatures
Set type: small molecule perturbation
Association: gene-small molecule associations by differential expression of gene following small molecule perturbation
Measurement: gene expression by L1000 assay

Increased expression (257):
SERTAD3, TRAF1, POLG2, SCCPDH, CDR1, WIF1, PDCD6, MAP3K12, MREG, SLC16A10, RPL32, SCD, PLXNA3, MRE11, FOXC1, CCDC30, PHAF1, PDK3, NEK9, SLC66A3, MYCNOS, PIK3C2B, NR2C2, SERHL2, CEP55,
ATAD5, CHST5, STRA6, SLC12A7, PRDM13, CTSC, H2AC13, FLVCR2, FHOD1, CCL22, TSPO, TIMM23, ODAD2, CHRNA6, AKAP13, DOCK1, MED12, JAM2, ITGA10, CTPS2, LUZP4, CDK2, MCM3AP, WBP11, COPZ2,
MAGEA10, FOXD1, SNF8, ADPRH, ATP5PO, RPL31, ACE, BTBD18, MN1, PDZK1, PADI1, TPI1, UIMC1, ALDH18A1, RNF185, CLEC2D, MT4, SNX11, KCNAB3, RARRES1, DIO2, APOD, DBF4B, PIK3R3, UBQLN2,
ZMYM5, RASGRF1, H2BC15, MYO1E, BCAP31, PTGIR, TBC1D2B, RPL10, CST6, RBMS2, ANKZF1, WDR55, ZNF235, FRMD4A, DUS2, ADORA3, UBAP2, MXD4, SEPHS2, NXPH4, CA8, TIGAR, ABCG1, MST1R, FRYL,
THRB, PSMC4, LAGE3, EOLA1, FGF1, ATP8B2, GTF2H2B, H2AC14, THBS3, MCCC2, ANKH, COL9A3, FAT1, SLC35G2, APOC1, TEX13B, BIRC3, ECH1, FMR1, RPL12, TRIP11, ZFYVE21, ADCY6, S100A4, FBXO38,
H2AJ, RAB21, RPS18, DHX58, ETFA, EPHB4, ARMCX3, ALDH3B2, BCL9, CALU, NAP1L1, SAP30, ADAT1, GMIP, SCIN, CPD, GNB3, HILPDA, VSIG4, SLC5A5, CROT, GAD1, SLC7A6, PGK1, TREM2,
H2BC3, TPCN1, TMEM208, CCR4, POU2F1, ASPHD1, KIF26B, EGLN3, ATP8B1, EOLA2, PCDHGB5, ADAM12, MARCHF6, CCDC57, CDK7, AP2B1, DNMT3L, LGALS13, ATP1B2, APOE, PODNL1, ISYNA1, H1-3, MDM4, ACSF2,
ALG13, STAT2, LHX6, DSE, PASK, IKZF3, ELN, TLK1, MFSD11, BDH2, FBLN5, CCNJ, RAB30, TRNAU1AP, GRIN2C, BPNT2, LIMD1, CBR3, DELE1, TBX10, RFTN1, RASSF1, ARL5A, DUSP10, CRIP1,
GPR137B, NUDT2, CYBRD1, SLC1A6, FYCO1, MCTS1, GGT5, ZNF195, TANC2, TCTN1, FKBP4, CISH, OR7A17, DNAJC10, UPF3B, CDCA4, ABCD1, ETHE1, SLC30A1, DIP2A, MCUR1, H1-4, IL17RC, RAD51AP1, RPS10,
LCAT, PMS2P5, XRCC2, TPBG, MSR1, IFT22, ZKSCAN8, SS18L2, LY6G5C, GJC1, APAF1, FAM66D, SDHC, TSPAN9, ZNF222, TMEM143, RORC, LGI2, ATXN1, FTO, NPY6RP, DUSP11, MBTPS2, DNMBP, NR1H3,
SH2D1A, DNAJC15, FGD6, ICAM1, MEGF6, DONSON, PPCS

Decreased expression (249):
CFL1 CYRIA AOAH NLRP3 CCND1 ECSIT S100A6 APOBEC3A OVOL2 MAST1 RTN3 MTNR1A IL1RN BCL11A ATP11B SLC17A6 CYP7A1 SERPINB2 TMPRSS11E YES1 SPRR3 MEST ALDH3A2 HS3ST3B1 FGR
TLR8 ADCYAP1 HCN2 MED20 NAA50 CALY P2RY13 DPAGT1 ASAP2 S100A12 VPS8 FPR1 CPPED1 AVP ASB6 LRRC8D OTOR FRAT1 SLC8A2 KLF2 THADA FRS3 PI3 RIPOR2 KLK10
RPRM PMAIP1 RNF144A DFFB ATP2C1 FCN1 ZFP36 CHAF1A TMEM121 IDO1 AFG3L2 CALCB SYT13 TREM1 ZNF202 TRPC5 CD1D DNASE1L3 SERPINB1 ERLIN2 KAT5 NCF1C SELL LILRB2 DGKI
TRIB2 STX11 ZNF185 PHLDA2 TBC1D4 PRRG4 ADCY8 MYLK ST8SIA3 CLCA4 HNMT BSPRY FBXL4 SPRR1B GAB2 DUSP7 CPSF4 ITGB7 GABRA3 DSC2 NINJ2 PRKCI KRT24 BMP8B RERGL
CD33 P2RY2 LTK CXCR2 ZNF787 DHRS1 RPIA NID1 DNAJC13 NCOA2 ARHGAP22 FGF7 LMNA BANK1 UBXN6 JUN DPF2 CDH15 ST7L HAS2 NDUFV1 CX3CR1 PRSS8 MXD1 KLF4
THOC1 TLK2 NAV3 SCGB1D1 H1-10 AGPAT1 ZNF692 ASRGL1 CCDC81 PLPBP SUN2 PNOC HBD USP22 NME8 ARHGAP6 ATP8A2 IGLL1 GBP1 KRT12 LRRC40 OR2W1 SERBP1 NUP133 TUSC2
KCTD3 SCGB2A1 PEX5L TADA2A ELAVL2 LILRA2 SP4 JAG1 CACNA1B AREG LRRC17 TSPAN14 TRIT1 MUC6 DYSF SYN3 SLAMF7 KRT6A NR1D2 XRCC6 CST3 PCSK2 TTC13 LGALS2 PID1
BMP15 FXYD6 MPIG6B H2AX PTGDR FPR2 FBXO34 STEAP1B SMCO4 PPAN LILRA3 ROBO4 SLC1A5 STUB1 FAM53B MAP2K2 C2 EXT2 DCPS SLC12A9 RAG2 CSDE1 GRHL2 APC2 ASH2L
RNF138 CTBP2 MNDA RHCG S100A9 GMEB1 TCEAL4 DHX57 TSPAN4 CRLF2 RASA2 SPO11 WIPF2 HTR2A RIC8A DPM3 CTIF GRIK4 VPREB1 ERBB4 EPHX2 MYH8 CDC42EP2 CST7 GPX5
SYPL1 KLK11 GADD45A RAD23A GRSF1 CCL23 GCDH KCNS3 B3GALT2 KCNB1 CD244 BIN2 CCT4 PEX6 PADI4 WT1 FTH1 TSBP1 MTERF3 SYNGR3 CPQ USP48 MAPK14 GMEB2

Set: BRD-K26361872
